Set: CPC017 HEPG2 6H-trichostatin a-10.0
Species: Homo sapiens
Database: Enrichr library LINCS L1000 Chem Pert
Set type: genes differentially expressed after treatment with a drug or compound
Resource: https://clue.io/

Up-regulated or higher (171):
ACAT2, ADAM23, ADIPOR1, AGL, AGPAT1, AIRIM, ALAD, ALAS1, ALDH18A1, ALDH3A2, ALDH6A1, ALDH7A1, ALDH9A1, ALDOA, ALG8, ALOX15, AMPH, AOX1, APAF1, APBA1, APBB2, APOE, ARHGAP28, ARIH1, ARL4C,
ARPC2, ARPP19, ART1, ATN1, ATP6V0A2, ATP6V1F, ATXN2L, BAP1, BAX, BCL6, BECN1, BIRC2, BMP10, BNIP3, C10orf95, C1orf35, C2CD3, C5, CA12, CA5BP1, CALCRL, CALM1, CAMK2B, CASQ1, CAT,
CCDC144A, CCKBR, CCNA1, CCNA2, CCND2, CCNJL, CD2BP2, CD33, CD3E, CD4, CD80, CD8B, CDKN2A, CDKN2D, CHMP6, CIB2, CINP, CLASP2, CLCN7, CLDN15, CLEC16A, CLEC1B, CLPTM1, CMPK1, COCH,
COL18A1, CORO1A, CPNE3, CREB3L1, CREBL2, CREG1, CRH, CRISP1, CRYGA, CXCL10, CXCL11, CYP51A1, DAG1, DCTD, DDX19A, DDX52, DGCR8, DHRS12, DHRS7, DLGAP1, DMAC2, DMTN, DNAH3, DNASE1L3, DPT,
DSG2, DST, EDA, EID1, ELP4, EPB41L1, EPHA3, EPOR, ETV2, EXOC7, FBXO24, FKBP6, FOSL2, FOXO4, FRS2, FUT1, FZD4, GADD45A, GBE1, GHR, GLP1R, GNAI2, GNAI3, GRM1, GRN,
GRTP1, GTF2H3, GUF1, H2AX, H2BC8, HERC6, HFE, HNRNPH2, HTR5A, IMP4, ITFG1, JMJD7, KCNQ1, LAMA3, LDLRAP1, MAP3K4, MELK, NFATC3, NPEPL1, NR0B1, NUDCD3, PATJ, PIK3R3, PLS1, PLXND1,
PNLIPRP2, PPP2R5A, PSMD9, RAB3GAP2, RARB, REEP4, RELB, RPA1, ST3GAL6, TAF7L, TCF20, TEDC2, VWA7, WWC2, ZNF586, ZNF593, ZNF783, ZNF862, ZNF91, ZNHIT2, ZNHIT6

Down-regulated or lower (121):
PSMD10, CCDC88A, CRYZ, SMNDC1, ADSL, CASP3, HBB, TOP2A, FGA, DPF2, ARID5B, ADAMTS8, GPAA1, BAHCC1, NUSAP1, FHL2, GOLPH3, DPY19L2P2, PUM2, EBP, NIPSNAP1, ATP6V0D1, KRT4, COIL, APOA1,
STAT5B, RGS7, AGER, DSP, GHITM, PIGF, EP300, NALF1, CDK5RAP3, ZNF395, TMEM258, EIF1AX, HFE, FRZB, CHD7, ATG3, SH3BP5, FTSJ1, SHTN1, ATOSB, CACNA1I, TGFB1, NRTN, EIF5A, TAX1BP3,
FAM163A, ZNF148, FBN1, HMG20B, PDPK1, GM2A, GAPDH, CSPG5, CASKIN2, GABRR2, CLCNKB, EPAS1, HERC2P3, UBE2L6, DNAH17, ATP2B4, CACNG5, DAXX, ARHGAP25, KNOP1, DEGS1, SPAG1, CACNB1, DOCK6, EFCAB11,
FAM153A, ADM, NRP2, CAMK2B, CXCR1, CTNND1, TBC1D1, METRN, ELK4, MYBL2, PRR15L, ARHGAP33, BBS7, P3H2, TMEM161A, CHL1, TMCO1, B3GALT1, CACNG4, SPAG7, EXOSC2, DMAC2L, DPYSL4, PAN2, BBIP1,
LINC01565, SGF29, GPR137, CDHR1, DDX43, CHD3, TCF7, AP2S1, CNR1, JMJD6, BMP4, CLEC7A, CLN3, FPGT, ERAP1, ATP6V1E1, L1CAM, RFX5, FAM149B1, KCNA6, ATP6V0E2
